Gene set: CRCGN016_MCF10A.WT.HP_24H:H03
Species: Homo sapiens
Database: Harmonizome dataset Carcinogenome Chemical Perturbation Carcinogenicity Signatures
Description: 1-[2,2-dichloro-1-(4-ethylphenyl)ethyl]-4-ethylbenzene 11.39 um perturbation at 24 h in MCF10A.WT.HP (Carcinogenome)
Set type: small molecule perturbation
Association: gene-small molecule perturbation associations by differential expression of gene following small molecule perturbation
Measurement: gene expression by L1000 assay

Increased expression (15):
ACAA1, TBPL1, ABHD6, SNAP25, HBA1, GPATCH8, RTN2, OLFM1, IGF2BP2, BACE2, SNAP91, CENPE, TIMM22, PCSK1, ECSIT

Decreased expression (6):
- ARID4B (AT-rich interaction domain 4B)
- KRT14 (keratin 14)
- SMNDC1 (survival motor neuron domain containing 1)
- HEATR1 (HEAT repeat containing 1)
- TLK2 (tousled like kinase 2)
- SGK1 (serum/glucocorticoid regulated kinase 1)
